Set: BRD-K75293299
Species: Homo sapiens
Database: Harmonizome dataset LINCS L1000 CMAP Chemical Perturbation Consensus Signatures
Set type: small molecule perturbation
Association: gene-small molecule associations by differential expression of gene following small molecule perturbation
Measurement: gene expression by L1000 assay

Increased expression (301):
CLDN8, FLAD1, ADH1B, CELA2B, MMP28, LAMA3, IL3RA, INSL5, PLA2G1B, STAP2, KCNJ5, VEZT, DCXR, MS4A12, TPH1, CFAP70, PNLIPRP2, AQP8, NDUFAF5, JAM2, KLK1, MAP2K5, CST3, CRYGB, PKD1L1-AS1,
FLT3, HSD17B2, USB1, CBFA2T3, RDH5, PARD6A, TMEM143, EFNB1, CHD2, TASL, CLN8, AIPL1, SLC67A1-AS, RAB14, SPIB, WDR76, ZNF286A, IL6R, PLCXD1, SYK, CYP17A1, PYY, GCG, PEX2, CCL27,
GFM1, INPP5B, TBXA2R, PTHLH, TAAR5, NR5A2, COL17A1, DBF4B, LAMTOR2, WIPF2, CHST5, SLC25A23, ABHD18, TNFRSF13B, METTL2B, CCL8, ADTRP, OASL, UBE2Q1, KCNK10, CCNT1, SSTR3, CELA2A, SLC18A1, EXOC6B,
CA2, ABCA12, CCDC71, ABI3BP, SLC6A11, PRTN3, DAD1, GINS4, SERPINB13, FLRT1, NUP133, TDRD1, MASP1, ZG16, CHGB, MYB, PPIP5K1, BEST2, TAOK1, SCAMP2, ADCYAP1R1, CA4, PTK2B, C3orf52, OR1F1,
MFSD11, GDPD2, KLHL28, PRRC1, MOGAT2, DNAJA4, INKA2, XRCC3, FSCN3, PSKH1, SLC5A4, USP29, HESX1, UGT2B15, EPS8L3, LRRC37A3, RFWD3, MYDGF, ZFY, HOXC5, TNFRSF10D, PON3, ABCA3, GMEB1, PGK2,
MTF2, HRH2, FLCN, SLC15A2, MT4, PNMT, SUGP1, DDX3Y, CIAPIN1, CRYBB1, PDE6A, ENPP1, TARS2, NTSR1, DRICH1, CEPT1, REEP4, TTPAL, EPO, PPP6R1, POLG, TPMT, MBTD1, NPY2R, CEP131,
AKIRIN1, FAM153A, LRRC19, FAABTP, TOX4, DAPP1, CSNK2A2, GATC, PRSS3, MARCO, LYVE1, POLR1B, ATP6V0B, SERPINI2, PKDREJ, SHCBP1L, RGL1, PIWIL2, XIAP, MCOLN3, NIPAL2, ERG28, GPS1, SIRT6, ZNF205,
NDUFC1, TACO1, SNX29P2, GTF2H3, SMCP, ALPK1, GUCA2B, C7, TMEM53, PROX1, PPP1R12B, HHLA2, ERO1B, CELA3B, EIF5A2, ELANE, ZNF224, ST7L, NXPE4, POM121L2, CYLC2, ZNF79, CHAT, OR7E24, AUNIP,
CNOT7, OXTR, TRPC2, PNPLA2, STRADA, VSIG10, PTPN6, BAHCC1, CYP27B1, QSOX1, CITED1, ADAM17, HMX1, UCN, SLC26A3, GJA8, CCNJL, MNMIP1, DNAJC3, TMEM115, CHP2, BLTP2, GUCA2A, HBS1L, ETV3,
GATA6, IFNAR2, DHRS9, RNF43, APAF1, KPLCE, HSD3B2, HAND2, POLH, LRRFIP2, ARL2BP, ZBTB44, LINC01587, ZNF701, EIF4A3, TSHB, DPM3, NPIPB3, GH2, E2F4, TSHZ2, MED18, PDZK1, AIP, WDTC1,
TUT1, NARF, SPINK1, ATP8B3, TIMM50, GNL3L, TWF2, VEGFD, AMH, OPRPN, BPNT1, ARMC7, METTL25B, MYO7B, CLEC11A, SLC25A28, PLPPR3, MAP2K7, DENND2D, ZNF221, TLK2, EXD3, NFAT5, TMEM164, BAZ2A,
CSN2, IL18, IL17RA, ATG16L1, SLC35B1, OLIG2, SYCP1, PAFAH1B2, ZNF362, GDAP2, ENTREP2, MAPK13, RNF125, RBBP5, NOVA2, AIFM1, IL1R2, PKNOX1, DSC1, DOK4, HUNK, PHLPP2, ADH1C, COPE, RALGPS2,
DPYSL4

Decreased expression (229):
MAL, UBL3, CLDN4, KAZN, HES1, PIGB, COL4A1, CD247, TENM1, MXRA8, BASP1, SLC25A13, NID2, TPM1, NKX3-1, CD2AP, EPB41L2, ARHGAP6, GPRC5C, DOCK9, RCBTB2, FOLH1B, FSTL1, TPD52, CSGALNACT1,
ITGB1, KLK3, COL5A2, NCKAP1, NOTCH3, MAGEA12, AGAP1, LOXL2, CENPF, TNMD, ERBB3, SSX1, PDS5B, NINL, URB1, PARN, KIF5C, PGGHG, IQSEC1, GBP1, RAI14, CHN2, PHF11, BACE2, PEX1,
MAGEA3, SLC22A4, COCH, PLXDC1, METTL9, COTL1, ENTPD1, CRH, POMT1, SIN3B, PDE3B, NCOA1, FAM149A, ZIC1, FERMT2, TACSTD2, EHBP1, DIRAS2, COL4A2, BLTP3B, KANK2, ACTR3, LYPD3, APBA2, FN1,
RASA1, ACP3, U2SURP, ACTR3B, BMPR1B, HMGN2, GPATCH2, PPFIBP2, APLNR, CD3D, TTLL1, SH3TC1, UGGT2, ZAP70, SLC1A6, FAM13A, ELN, ENPEP, FOXF2, DST, LEF1, TGFB2, TASP1, RHBDF1, DMXL1,
EYA2, KLK2, CCDC92, NAMPT, SMS, NMRK1, MAGEA1, ATAT1, SHTN1, PICALM, PCNX4, AKAP11, KRT81, ITPK1, TBC1D1, PSMB9, UBXN4, CAMTA1, ZEB1, CCR1, LHFPL6, CRNN, MICU2, SSB, COL5A3,
DIMT1, TBL2, HOOK2, NFE2L3, UNC45A, STK38L, PITX1, SPON2, TPX2, COL6A2, UTP18, RIT2, SNHG32, NXN, ALMS1, CUL7, CCP110, SOX13, BTN3A2, ZFYVE16, CAPN10, TLE2, LAMB1, LBR, OSBPL10,
DCT, MAGEC1, CTAG2, NUP153, ITGAV, TNFRSF14, TBC1D9, NEFH, NEK11, FOXN1, FKBP9, HSP90B2P, S100P, TRPC1, MOK, ZFAND1, UBXN2B, PUM3, NSUN5, CA10, MNS1, COL3A1, NLRP2, NELL2, CDK8,
COL5A1, PLEKHA5, SDCBP, AMD1, MYH10, ADAM22, CD3E, TBC1D12, CRISPLD2, SLC6A1, ZC3H7A, SF3B1, ZNF239, ITK, RUNX3, STK25, YME1L1, ZBTB10, TRIO, CYP2D7, SLC25A15, SEPTIN10, KDELR3, PLCB4, TGM2,
COL18A1, SNCAIP, PRP4K, SRGN, GLO1, ADARB1, CD3G, SIK3, SMARCA1, MAP1B, SMAD7, BTN3A1, UPF3A, PAX9, PRKD1, CXCL8, WDR19, CDK19, LGI1, CD8A, APOBEC3B, MAGEA10, TOMM70, DDX18, PHF3,
LAMA1, IFT81, S100A12, LPP
